Organism: Homo sapiens
Source: Harmonizome dataset LINCS L1000 CMAP Chemical Perturbation Consensus Signatures
Set type: small molecule perturbation
Association: gene-small molecule associations by differential expression of gene following small molecule perturbation
Measurement: gene expression by L1000 assay

Increased expression (211):
TRIM37, SETD3, PRSS8, PSIP1, VCL, GALC, VCAM1, DNA2, LIM2, ERCC6L, HMCES, SLITRK5, USP32, PTP4A2, MPHOSPH9, PPIP5K2, PDZD7, CD160, ZNF257, NACA4P, ARMC8, DRD4, PANK4, BABAM2, KLRF1,
BOK, ACTN3, GNAT1, USP48, OLFML3, ATP5F1A, TXK, KIF11, MED13L, CLTCL1, UTP20, URB2, BMP8B, NARS1, G3BP1, FAM110D, NEU2, VAMP3, RAD17, SEPTIN2, SMIM7, TBC1D4, LTA4H, FCN1, ARF1,
CLCN1, SART3, NAV3, CCDC25, SHROOM2, GZMH, NIN, TAF5, UROS, ATP8A1, ROR1, PARK7, RPS6KC1, STAT1, KCMF1, COX7A2L, MCF2, ELF2, GABRR2, SLC17A1, SCN2B, KCNC2, LRAT, MMRN1, TBX21,
PSMC3IP, S1PR2, NACA2, MYL7, CLDN16, SHISAL1, SH3YL1, GPR176, CLINT1, ANKRD28, PAPOLA, TRAPPC4, CUZD1, MIA2, GSK3B, NFE2L2, PARG, TAS2R9, STAG2, PAIP2B, RIC8B, HHIPL2, PRKN, ZRSR2, SCN4A,
CHMP3, TEK, OTOR, TPM1, FUBP3, SNCA, TOP3A, CUL2, EIF4EBP2, ZNF175, TTC27, KCNJ12, GFI1B, SNTG2, SNX4, ADAMTS8, SMC5, R3HDM1, POLD3, BCAT2, FOXN1, PTTG3P, PLEKHA5, INTS8, GNA11,
UPK3A, CENPO, GLS, RNF5, TRPC4, GALNT1, DHX15, PRKCQ, UBP1, PENK, GCA, ECE2, TMPRSS15, RAB33B, DGCR5, ACTR3, YTHDF3, UGT2A3, ZDHHC7, PPM1B, MYBPC2, PRSS1, CABYR, C5orf15, FNDC8,
INTS6, NOX5, MPIG6B, CLDN6, MINDY3, HAND2, NPVF, IL1RAPL1, CDC23, ALG3, LANCL1, SLC25A46, ACP3, PTPN11, ARL2, CDH15, ALDH3A2, MUL1, MBNL1, UBE3B, KCNMB2, TSLIG3A, SLC13A1, PDX1, PDE5A,
PARD6B, TNFSF12, ZNF142, AKAP7, NEO1, VPS13A, FXR2, ADGRL2, SMC6, ZNF813, PTPRD, PCDHA6, LYPD1, QTMAN, ACTA1, MAP4K3, RPRD2, CDYL, FBXW11, NPHS1, SACM1L, KLK3, TOMM70, GPR135, INS,
ZNF197, CHEK2, KARS1, CEP162, GTF2E2, CPAP, MMP17, XCL1, RGS3, PPP3CC, CALCB

Decreased expression (190):
IKBKB, FILIP1L, SCD5, HIPK2, RGCC, GLUL, EGLN3, GGA2, LOX, STX4, ATP2B2, FKBP4, GOLGA2, CACNB2, GRIN2C, PLEKHS1, POM121L9P, TNFSF14, AK4, EFNA3, DHRS9, EFNA4, OMG, ATP12A, IGFBP3,
TLR2, CLUHP3, RIN3, IFT22, PTPRF, BLMH, OPHN1, RFNG, ITPR1, SCAF8, FRY, TMEM248, RARRES1, FASN, PEX2, KDM4B, MTCL2, ZNF557, DOP1B, OR5I1, RALGDS, THBS2, RBM5, CES3, HILPDA,
LGI2, MID2, POR, FBXO41, LHX6, ADORA2B, SGK2, DUSP4, PON3, C3, RPL10, FRMD4A, TFCP2L1, RHPN1-AS1, ITIH4, PILRB, CACNB4, NEAT1, GPHN, ETS2, UTY, CHCHD2, MFSD6, FGB, CCNO,
F3, PEX12, METTL25B, ZNF816, CA9, RUSF1, CTLA4, NOTCH4, CLK2, IQCK, CALU, MMP11, AP1B1, ACYP2, MED12, LUC7L, IFT38, GLTP, PTPN7, IPO7, MDM2, KATNIP, GPSM3, CIAO3, STAT2,
PLP2, TMEM45A, MAP3K9, HUWE1, PRR14, ALDH1A1, ORAI2, ASPH, QRSL1, ZKSCAN1, PHKA1, MYB, ZNF221, AEBP1, PCDHGB6, GABRE, MYC, CYBC1, ADAT1, ZNF3, CWC25, BOLA1, ADAMTS3, CPT1A, IL10RB,
SMARCC1, FAT1, UBQLN4, ZNF562, ALDH1L1, SORCS3, VPS13D, CLDN8, LYRM2, INSIG1, LAIR1, PER1, ID2, CXADR, STARD5, SHC3, ST8SIA4, KLF6, ADAM28, PDCD6, STAT3, WSB1, NR2E1, GRIA1, PEX11A,
BCO1, IKBKE, MFSD11, NIPAL2, CRB1, TAAR5, GABRB1, FGA, CACNB1, PLEKHA1, ANGPTL4, DHX38, ZSWIM8, PRR11, GPR132, ATP1B2, SLC16A10, TRIM9, SIRPA, PLXNB1, GSTT2, BAZ1A, CBX8, HRK, ARNT2,
SCD, CSNK1D, CTNNB1, PDK4, S1PR1, NR1H4, ACD, ERO1A, KIF25, PCK2, SYBU, DNAAF1, DRC4, STEAP3, SH2D2A

Gene list: BRD-K80996561
